# Phenacetin-619 mg/kg in Corn Oil-Rat-Liver-0.25d

Organism: Rattus norvegicus
Source: Enrichr library DrugMatrix
Set type: genes differentially expressed in rat or human cells and tissues after a compound
Resource: https://ntp.niehs.nih.gov/drugmatrix/

Up-regulated or higher (296):
Aadac Abcb11 Abcb6 Acaa1b Acaa2 Acadm Acadvl Acox1 Acsl4 Adora3 Auh Agt Ahcy Ak2 Akr1c14 Aldh3a2 Aldh6a1 Ankrd13c Apoc1 Arl6ip5 As3mt Aspg Tat Atg12 Atp1b1
Atp5f1a Atp5f1c Atp5mc3 Atp5mf Atp5pb Atp5po Atraid Babam2 Bag3 Bckdhb Bnip3l Bpnt1 Brk1 Brox Btf3 C17h6orf62-ps1 C18h18orf32 C1h11orf58 C5l1 Cd302 Cdc50a Cdk11bl1 Cdo1 Cept1 Cfap20
Chchd3 Chpt1 Chrac1 Churc1 Ciao2a Cisd1 Clp1 Cltc Cmbl Cmpk1 Commd5 Cox14 Cox5a Cox7b Crot Ctsl Cul3 Cycs Cyp1a1 Cyp1a2 Cyp2c22 Cyp3a18 Cyp7a1 Degs1 Dlg1
Dnaja2 Dnajc15 Uox Dpyd Dstn Ece1 Eif2s1 Eif2s2 Eif3h Eif4a1 Eif4e Eif5 Emc2 Emc3 Ethe1 Fbp1 Fbxw5 Fetub Fez2 Fmc1 Fmo3 Fmo5 Ftcd G0s2 G3bp2
Gc Gchfr Gdi2 Gk Glod5 Gls2 Gnmt Grpel1 Gstm1 Gsta3 Hccs Hmga2 Hmgb1 Hnrnpk Hp Hprt1 Hsd17b10 Hsd17b6 Hspe1 Immt Inhbe Insig2 Isca2 Itpa Kdelr2 Kgd4
Klc4 Ldha Ldhal1 Lipc Lmbrd1 LOC679725 Lsm14a Ltap1 Lyplal1 Map2k5 Marchf6 Mat1a Mat2b Mcee Mcrip2 Mdh1 Mdh2 Memo1 Mfsd2a Mgst1 Mrpl11 Mrpl15 Mrpl18 Mrpl28 Mrpl41
Mrps23 Mrps31 Mrps33 Mrps35 Msantd5 Msrb1 Mtch2 Mterf4 Mtss1 Mtus1 Mtx2 Myo1b Naxd Ndfip1 Ndufa5 Ndufb5 Ndufs2 Ndufv2 Nfe2l2 Nlgn2 Nptxr Nqo1 Nr1i2 Nrbp2 Nudt7
Nupr1 Os9 Pah Pcca Pdcd2 Pdcd6ip Pecr Pex1 Pfdn5 Pgam1 Phb2 Plpbp Pmpca Pnpla2 Pnpt1 Polg2 Pon2 Popdc2 Ppa1 Ppcs Ppif Ppp1r3c Ppp2ca Prelid1 Prodh1
Psma5 Psma6 Psmb4 Psmb7 Psmc2 Psmd12 Psmd9 Psme4 Ptcd3 Pttg1ip Pum3 Pxmp4 Rab17 Rab5if Rack1 Ran Rbbp7 Rbis Rbm3 Rbm8a Rbp1 Rcl1 Rdh16 Retreg1 RGD1561181
RGD1564906 Rida Rpl12 Rpl32 Rpl35a Rpl6 Rpp14 Rps17 Rps19 Rps6 Rps8 Rpsa Rsl1d1 Rtcb Samm50 Sar1b Scp2 Sdhb Sdhd Sds Selenof Selenoh Selenop Selenow Sephs2
Serpina10 Slc38a4 Slco2b1 Smim26 Smim7 Son Stard7 Sult1a1 Sult1b1 Sult1e1 Sumo3 Tacr1 Tbca Tbce Tgoln2 Timm10 Timm17a Timm8a1 Tm4sf4 Tm9sf2 Tmed2 Tmed7 Tmem14c Tmem256 Tsku
Tstd3 Txn1 Txndc12 Uba2 Uba3 Ube2b Ubl3 Ugt2b15 Uqcrc2 Uqcrh Use1 Usp33 Vdac3 Vmp1 Vps25 Wapl Washc3 Wdr11 Ybx3 Zfp354a

Down-regulated or lower (304):
Abcc6 Abhd14b Abhd2 Acly Acox2 Acss2 Adh1c Adipor2 Adtrp Ak3 Akr1a1 Akr1d1 Akr7a3 Alad Alb Amacr Anapc11 Anapc5 Ang Aox1 Apoa1 Apoa2 Apoa5 Apoe Arg1
Arhgef19 Arl8b Asgr1 Asgr2 Asic3 Atp5f1d Azgp1 Baat Banf1 Bkgd Bri3 Bsg C13h1orf115 C1qa C1qb C1s C3 C4bpa C4bpb C9 Ca3 Capn15 Carhsp1 Cavin3 Ccl6
Cd14 Cd74 Cdip1 Cebpa Cela1 CES5 Cfi Cideb Cldn3 Clu Comt Cops9 Copz1 Cp Cpb2 Cpn1 Crym Csad Ctdsp1 Cth Ctsh Cuta Cxcl12 Cxxc5 Cyb5a
Cyp2c11 Cyp2c6 Cyp2e1 Cyp4f6 Cyp51 Dcxr Ddc Decr1 Depp1 Dgat2 Dhrs1 Dhrs3 Dio1 Dnajc3 Dnase1l3 Dnpep Dpys Dram2 Dusp2 Ebp Echs1 Eci3 Eef2 Ei24 Ephx1
Erp29 Fabp1 Fabp7 Fads1 Fads2 Farsb Fasn Fcgrt Fdft1 Fgb Fkbp11 Flna Fmo1 Fth1 Furin Fzd5 G6pc1 Gamt Gars1 Gbe1 Gcgr Gck Gda Ghdc Glyatl2
Gmppa Gne Gnpnat1 Grhpr Gucy1b2 Gys2 Haao Hacl1 Hao2 Herpud1 Hhex Hmgcs1 Hpn Hrg Hsd17b2 HSD3B Hspa5 Ibsp Idi1 Inmt Itih3 Katnbl1 Kcna2 Khk Klkb1
Kmo Kmt2b Lamtor2 Lcat Lhfpl3 LOC100910973 LOC120101643 LOC685548 Lrp1 Manf Masp2 Mbl1 Mgat3 Mgat4b Mif Mpc1 Mpst Mrpl17 Mrps25 Mrps5 Msmo1 Mtarc1 Mtarc2 Mvd Mvk
Myadm Myh9 Ndufb10 Ndufb8 Ndufs7 Nipsnap3a Nit1 Nit2 Nr0b2 Nr1h4 Nrep Nsdhl Oaf Osgin1 P4hb Pabir1 Pbld1 Pck1 Pdia3 Pdia4 Pdia5 Pdk1 Pemt Pgap6 Pklr
Plau Plg Plpp3 Pmvk Polr2i Pon1 Ppdpf Ppp1ca Prdx4 Prkd3 Proc Prph Psme1 Ptgr1 Pxmp2 Pyroxd2 Rai14 Rarres2 Rexo2 RGD1565157 RGD1565889 Rnase4 Rnls Rpl10 Rpl18
Rpl23 Rpl39 Rps11 Rps15 Rrp7a S100b Sars1 Sccpdh Sdc2 Sdf4 Serp1 Serpina3c Serpina3m Serpina3n Serpind1 Serping1 Sert1 Shmt2 Sigmar1 Slc10a1 Slc19a2 Slc22a1 Slc22a18 Slc22a7 Slc25a30
Slc27a2 Slc2a2 Slc37a4 Slc66a2 Slc6a13 Slpi Smad5 Smap2 Smim14 Smpd1 Sparc Spon2 Spp2 Srd5a1 St3gal6 Stac3 Stap2 Stard10 Stbd1 Stmp1 SULT1C1 Sult2a1 Swi5 Tcea3 Tmbim6
Tmem150a Tmem176a Tmem205 Tmem50a Tpsb2 Tpt1 Tram1 Trap1 Trir Tsc22d1 Tst Tubb4b Tyrobp Ubqln1 Ugdh Ugp2 Upb1 Urah Usf2 Vkorc1 Vps51 Vtn Wbp1l Wbp2 Wfdc2
Xirp1 Xpo7 Xylb Zfp36l1
